Gene set: LJP008 HEPG2 24H-PD-0325901-0.12
Species: Homo sapiens
Database: Enrichr library LINCS L1000 Chem Pert
Set type: genes differentially expressed after treatment with a drug or compound
Resource: https://clue.io/

Up-regulated or higher (112):
- HP (haptoglobin)
- AHNAK (AHNAK nucleoprotein)
- HDAC6 (histone deacetylase 6)
- KRT13 (keratin 13)
- ANPEP (alanyl aminopeptidase, membrane)
- WWOX (WW domain containing oxidoreductase)
- CSTA (cystatin A)
- PROM1 (prominin 1)
- MAGED1 (MAGE family member D1)
- FGFR3 (fibroblast growth factor receptor 3)
- SYNE2 (spectrin repeat containing nuclear envelope protein 2)
- GATM (glycine amidinotransferase)
- KYNU (kynureninase)
- ADGRG1 (adhesion G protein-coupled receptor G1)
- ABAT (4-aminobutyrate aminotransferase)
- TF (transferrin)
- APOC3 (apolipoprotein C3)
- APOE (apolipoprotein E)
- HAUS4 (HAUS augmin like complex subunit 4)
- MAOB (monoamine oxidase B)
- GOLGA8H (golgin A8 family member H)
- APOA1 (apolipoprotein A1)
- FDFT1 (farnesyl-diphosphate farnesyltransferase 1)
- C1orf115 (chromosome 1 open reading frame 115)
- AKR1C1 (aldo-keto reductase family 1 member C1)
- COBL (cordon-bleu WH2 repeat protein)
- SULT1C2 (sulfotransferase family 1C member 2)
- TCN1 (transcobalamin 1)
- HMOX1 (heme oxygenase 1)
- DEFB1 (defensin beta 1)
- HMGCS1 (3-hydroxy-3-methylglutaryl-CoA synthase 1)
- NIPSNAP1 (nipsnap homolog 1)
- SPINK1 (serine peptidase inhibitor Kazal type 1)
- ACAA1 (acetyl-CoA acyltransferase 1)
- PARP2 (poly(ADP-ribose) polymerase 2)
- KRT16 (keratin 16)
- KRT6B (keratin 6B)
- POLB (DNA polymerase beta)
- UGT2B28 (UDP glucuronosyltransferase family 2 member B28)
- MVP (major vault protein)
- DAPK1 (death associated protein kinase 1)
- BDH2 (3-hydroxybutyrate dehydrogenase 2)
- LOC730101 (uncharacterized LOC730101)
- LY75 (lymphocyte antigen 75)
- EHHADH (enoyl-CoA hydratase and 3-hydroxyacyl CoA dehydrogenase)
- ABHD4 (abhydrolase domain containing 4, N-acyl phospholipase B)
- REEP1 (receptor accessory protein 1)
- ANG (angiogenin)
- KRT6A (keratin 6A)
- KLHDC2 (kelch domain containing 2)
- SERPINA1 (serpin family A member 1)
- ADH6 (alcohol dehydrogenase 6 (class V))
- DMD (dystrophin)
- LYPD3 (LY6/PLAUR domain containing 3)
- OGDHL (oxoglutarate dehydrogenase L)
- SESN1 (sestrin 1)
- GSTZ1 (glutathione S-transferase zeta 1)
- CAT (catalase)
- DDIT4 (DNA damage inducible transcript 4)
- TSPAN7 (tetraspanin 7)
- RNASE4 (ribonuclease A family member 4)
- PNRC1 (proline rich nuclear receptor coactivator 1)
- CCNG2 (cyclin G2)
- PAH (phenylalanine hydroxylase)
- KLF4 (KLF transcription factor 4)
- AKR1C2 (aldo-keto reductase family 1 member C2)
- ARMCX6 (armadillo repeat containing X-linked 6)
- LY6D (lymphocyte antigen 6 family member D)
- MSMO1 (methylsterol monooxygenase 1)
- HSDL2 (hydroxysteroid dehydrogenase like 2)
- RAB9A (RAB9A, member RAS oncogene family)
- S100A8 (S100 calcium binding protein A8)
- ERBB2 (erb-b2 receptor tyrosine kinase 2)
- GSTA4 (glutathione S-transferase alpha 4)
- DHRS7 (dehydrogenase/reductase 7)
- ADGRG2 (adhesion G protein-coupled receptor G2)
- CYFIP2 (cytoplasmic FMR1 interacting protein 2)
- CEACAM6 (CEA cell adhesion molecule 6)
- MTSS1 (MTSS I-BAR domain containing 1)
- ALDH6A1 (aldehyde dehydrogenase 6 family member A1)
- FOXO4 (forkhead box O4)
- PIK3R1 (phosphoinositide-3-kinase regulatory subunit 1)
- HMGCS2 (3-hydroxy-3-methylglutaryl-CoA synthase 2)
- PPFIBP2 (PPFIB scaffold protein 2)
- PDZK1 (PDZ domain containing 1)
- CPS1 (carbamoyl-phosphate synthase 1)
- IGFBP2 (insulin like growth factor binding protein 2)
- FXYD2 (FXYD domain containing ion transport regulator 2)
- MTMR11 (myotubularin related protein 11)
- SERPINB9 (serpin family B member 9)
- IL17RB (interleukin 17 receptor B)
- CYB5A (cytochrome b5 type A)
- PRKAR2B (protein kinase cAMP-dependent type II regulatory subunit beta)
- GPER1 (G protein-coupled estrogen receptor 1)
- IFI27 (interferon alpha inducible protein 27)
- GPM6B (glycoprotein M6B)
- PBLD (phenazine biosynthesis like protein domain containing)
- AKR1C3 (aldo-keto reductase family 1 member C3)
- ADH1B (alcohol dehydrogenase 1B (class I), beta polypeptide)
- SERPINA3 (serpin family A member 3)
- LRRFIP2 (LRR binding FLII interacting protein 2)
- TMT1A (thiol methyltransferase 1A)
- SIDT2 (SID1 transmembrane family member 2)
- CRYAB (crystallin alpha B)
- MINDY1 (MINDY lysine 48 deubiquitinase 1)
- PSMB8 (proteasome 20S subunit beta 8)
- CEBPA (CCAAT enhancer binding protein alpha)
- CLU (clusterin)
- NFIL3 (nuclear factor, interleukin 3 regulated)
- GSTA1 (glutathione S-transferase alpha 1)
- RBKS (ribokinase)
- BLNK (B cell linker)

Down-regulated or lower (81):
DCBLD2 CDC42EP3 TACC1 HOXB6 KIT SFRP1 FAP F3 CD24 FN1 CXCL9 SULF1 ELK3 THBS2 ERG THY1 COL11A1 SLC5A6 IGKV4-1 FOSL1 COL15A1 CHAC1 IGF1 TFRC MMP12
TGFB1I1 MAFF GNG11 BZW2 KRT18 TNFRSF12A EPHA2 COL10A1 IER3 COL6A3 AMIGO2 INHBA DUSP6 SINHCAF KRT8 KRT19 CEMIP2 ASPN NXN PDLIM5 IFRD2 ODC1 DPYSL3 ITGA6 SPTAN1
IGHM PLOD2 HES1 ADAM9 TWF1 CCN2 ENO2 TMEM158 H2BC8 PLN PLAU STIP1 CALU THBS1 MYC GDF15 PHLDA2 SLCO4A1 MICAL2 LIF MMP3 SHC1 TSPAN4 RRS1 PDE8B
DKK3 LUM SLC16A3 CCN1 ICAM1 RIOX2
